Organism: Mus musculus
Source: Enrichr library RNAseq Automatic GEO Signatures Mouse
Set type: genes differentially expressed between conditions of a GEO RNA-seq study

Up-regulated or higher (250):
Maml2, Mga, Rin1, Set, Atp2b4, Uba6, Irs2, Ino80d, Kat6a, Sin3a, Frmd4b, Gpd2, Zc3h11a, Xpnpep3, Fasn, Acta2, Styx-ps, Lpp, Ammecr1, Dennd3, Zfp870, Nup214, Il6ra, Selp, Hemgn,
Tnpo3, Gon4l, Srrm2, Lmna, Klf7, E2f3, Emilin2, Hipk1, Bpnt2, Tet2, Ylpm1, Sec24a, Il3, Zeb1, Bltp3b, F2r, Cnot6, Rest, Kcnk6, Il2ra, Cad, Dusp7, Sypl1, Taf4b, R3hdm1,
AIM1, Il10, Purb, Vim, Ddx6, Ccr2, Abi2, Phrf1, Gata3, Chst11, Pdia4, Rreb1, Itpripl2, Klf13, Ing5, Lrrk1, Anxa3, Osr2, Rdx, Amd-ps3, Ppp2r3a, Slco3a1, Ifng, Hk2, Gas2l3,
Sp1, Actb, Lrp8, Mpzl3, Havcr2, Zbed6, Gzmc, 4930444P10Rik, Dennd5a, Ikzf4, Plcg2, Akap13, Coro2a, Tent5a, Gsk3b, Tcof1, Fam222b, Ddx46, Tcerg1, Cdkn1a, Raph1, Trgc2, Slc39a10, Runx3, Iqgap2,
Ranbp2, Kif3a, Zswim6, Ogdh, Lrrc58, Jcad, Dcaf1, Pphln1, Acsl6, Bcorl1, Cdk6, Usp9x, Zmiz1, Ccr5, Tnfrsf8, Fcmr, Uimc1, Pim1, Rxra, Mllt6, Hopx, Sacs, Syk, Spats2, Crim1,
Zdhhc2, Zbtb7a, Pcm1, Ywhaz, Elmo1, Cltc, Alms1, Cnot3, Map1b, Lilrb4a, Snx10, Prdm1, Prkar2a, Pinx1, Ccnd2, Wnk1, Ibtk, Nfe2, Jade1, Lif, Zeb2, Mtdh, Sgk1, Il24, Ubb-ps,
Lin54, Dyrk1a, Hipk3, Socs3, Khsrp, Myo10, Mttp, Nufip2, Eif4g1, Uhmk1, Kdm2b, Wipf2, Dnajc21, Hsp90aa1, Map3k20, Bicral, Nfatc2, Champ1, Maf, Pom121, Smg1, Lilrb4b, Sytl3, Med13l, Epn2,
Naa25, Med19, Taok1, Rnf125, Supt16, Plk3, Il1rl1, Il13, Sympk, Slc25a44, B4galt5, Zmat3, Sema6d, Naf1, Ppp1r10, Ryk, Gsr, Chd7, Ddx27, Tnrc18, Cluh, Taok3, Gpatch4, Foxn3, Ubxn4,
Rbms1, Ago2, Gpr65, Smarcc2, Chsy1, Gk, Dnajc2, Strn3, Spsb1, Naa15, Smarca4, Irf2bpl, Ccdc184, Kmt2c, Arid3a, Map2k3, Runx1, Mex3a, Cdc25a, Adam19, Rnf214, Rbm27, Larp1, Sox5, Runx2,
Ell2, Trim16, Pkib, Ar, Usp36, Suco, Obi1, Srrm1, Cbl, Fchsd2, Creb1, Cysltr1, Plagl2, Parp4, Pdgfa, Clcn5, Il21, H2-Ab1, Furin, Smarcad1, Tnrc6c, Samd8, Utp20, Atp13a3, Ttc39c

Down-regulated or lower (250):
Mxd4, Ltb, Decr1, Mpc1, Unc93b1, Tspo, Lax1, Dpp4, Selenop, Bmyc, Xcl1, Ctdsp2, Ms4a6b, Prxl2c, Phyh, Il10rb, Cacna1s, Anapc13, Ssbp2, Rsrp1, H2-M3, Fas, Adamts6, Klrk1, Nat2,
Ddc, Urod, AB124611, Id3, Gbp4, Rps18-ps6, Hmgn3, Ighm, Ndufc2, Ap3s1, Evl, Cd24a, Rpl36a, Gm7666, Il15ra, Wdr45, Klrd1, Cox7a2l, Ephx1, Lrig1, Kifc3, Cyth3, Rpl9, Rpl26, Clcf1,
Tspan14, Spry1, Txndc16, 2610524H06Rik, Necab3, Ugdh, Rnf113a2, Eno3, Hsdl2, Zcchc18, Cox7c, Itm2a, Anxa5, Dynlt1a, Osgep, Pde4d, Itgae, Tspan2, Vsir, Rasgef1a, Rtp4, Mx1, Art2b, Rgs10, Cd52,
Rps12-ps3, Saraf, Ccndbp1, Gramd2b, Timp2, Txndc12, Nrn1, Calcoco1, Apool, Bcl2l11, Gm10076, Hsf2bp, Irf7, Itgb3bp, Shisa5, Sdf2, Pdcd1, Dgka, Lancl1, Parp11, Antkmt, Rpl22l1, Adh4, Litaf, Ikbke,
Mzt2, Pycard, Cd160, RP23-220F20.2, Elk3, Mat2b, Slc28a2, Il16, N4bp2l1, Cd3d, Tubb2a, Psme2, 1600014C10Rik, Tm2d2, Aamdc, Tmem192, Rbm3, Rps27rt, Glrx, Pde6d, Chchd7, Irgm2, Hint3, H3f3a, Ormdl1,
Ccr9, Tubb2b, Cd96, Ramp1, Rps15a, Ascc1, Pter, Mrpl14, Isca2, Hscb, Trim34a, Gm10275, Gm10073, Dennd1c, Maf1, Itm2b, Nsg2, Plaat3, Unc50, Use1, Gbp9, Mdh1, Akr1a1, Ptpn18, Arhgef3,
Pfdn5, Pafah1b3, Rfc4, Gbp2, Neu3, Sesn1, Grcc10, Acyp1, Tnnt1, Parp8, Rps12l1, Nrgn, Igtp, Cox6c, Ctso, Stmn1, Dok1, Dhx58, Mea1, Gstt1, Nt5c3, Tmem120b, Elp3, Ldhb, Tmem35b,
Kcnn4, Sat1, Tmem50b, Ifi27l2a, Chmp2a, Ppic, Rnf114, Tmsb15l, Rpl37rt, Ints6l, Ier5l, Bex3, Gpr34, Glcci1, Psmb9, H2az2, Uqcrh, Ubb, Dguok, Bcl2a1b, Rnaseh2a, Dtx3, Sem1, Atp5pf, Max,
Tmem154, Ifi47, Gnb4, Ypel3, Fbxl12, Lat, Fam174a, Gng12, Ms4a4b, Tank, Ccr7, Rps27a-ps3, Slamf6, Evi2a, Calhm6, Phc2, Tmem71, Plgrkt, Irf1, Gbp6, Ccdc28a, Psph, Smyd3, Phf11b, Gm12481,
H3c7, Isg15, Zbp1, Rpl22, Cldn10, Ms4a4c, Cenpa, Ccrl2, Limd2, GM11518, Ptpn5, Rps5, Tmem151a, Pigp, Clpb, Gch1, Rps17, Gsap, Gimap7, Stoml1, Cavin3, Lgals9, Ndufv2, Calcb, Hexb

Gene list: Lkb1 Deficiency Gastrointestinal Polyposis GSE115150 1
Study: GSE115150
